Gene list: 14d MCT
Species: Rattus norvegicus
Database: Enrichr library TG GATES 2020
Set type: genes differentially expressed in rat or human cells and tissues after a compound
Resource: https://toxico.nibiohn.go.jp/english/

Genes (2165):
Tppp, Ctsd, Bphl, Cd9, Slc10a1, Rps27l, Pemt, Rplp0, C2cd2l, Slco2a1, Agl, Aebp1, Dnajc12, Tm7sf2, Rbp7, Cyp2t1, Kif16b, Hat1, Abcb10, Gnmt, Sgca, Smim29, Dbndd2, Ppp2r1b, Nhsl3,
Itgb4, Hmmr, Klf4, Plec, Uap1l1, Ly96, Duoxa1, Il1a, Oaz2, Sfmbt1, Mrpl15, Asxl1, Rdh5, Fbn1, C17h7orf25, Cpne8, Narf, Hao2, Slc44a1, Sdf2l1, Rassf3, Ddc, Asap2, Nop58, Reep5,
Cd300c2, Epcam, Arid5b, Ccdc34, Grhpr, Rgs2, Dnaaf9, Gnl2, Naglu, Crppa, Akr1c19, Faxdc2, Eif3i, Tbcel, Slc35e3, Dhtkd1, Rbm25, Eci3, Acly, Akap13, Coxfa4, Phtf1, Rpa1, Tkfc, Pdk2,
Cers6, Plod1, S100a4, Wwc2, Amacr, Klf2, Relb, Tfrc, Ifitm2, Clec4a3, Ppat, St6galnac2, Mmp2, Tm7sf3, Prorp, Neurl3, Abhd5, Cc2d1b, Krt87, Slc39a14, Tgfb1, Hagh, Plin3, Vwa1, Jpt2,
Larp4b, Stard10, Cebpg, Nxt2, LOC102555377, Fhit, Acbd4, Oas1a, Fxyd1, Otc, Stard13, Fblim1, Rpl13a, Arsk, Rhbdf2, Hars1, Dlgap1, Cmtm6, Ccnd2, Tsc22d4, Gria3, Ythdf3, Rtp3, Ckap4, Igf2r,
Flii, Apoa4, DYNLT1A, Dennd2a, Dnm1l, Afp, Zfp420, Arsb, Mxi1, Ecm1, Dmac1, Lox, E2f8, Tmem50b, Nfkbiz, Mex3c, Lcn2, Hapln3, Pm20d2, Actr2, Spring1, Dsc2, Agtpbp1, Pcsk5, Stx2,
Kcnj8, Tm6sf1, Igfbp2, Csrp2, Nek6, Rpp21, Hsd17b7, Plekhb1, Pln, Pcolce, Siae, C1h19orf33, Aldh5a1, Tmem47, Tstd3, Zfas1, Igfbp3, Grem2, Rsrp1, Ebag9, Dusp6, Avpi1, Aen, Col8a1, Ifrd1,
Cldn10, Sanbr, Slc43a1, C4bpb, Maob, Tmem100, Poteml2, Arap1, Pi4ka, Sds, Pglyrp1, Klf3, H2az1, Mdm4, Traf4, Slc45a3, Sgpl1, Snrpd3, Psmb10, Map3k4, C1qb, Polr2b, Ifnar2, Acox3, Vps33a,
Gstm4, Irs1, Ctdsp2, Fam222a, Polr1c, Rnd3, Atg16l2, Tax1bp3, Srd5a3, Lasp1, Flywch2, Pank3, Aif1, Gckr, Col6a3, Akr7a3, Aqp8, Mcpt1, Hsd17b6, Pxmp2, Cd99l2, Itga7, Gmpr2, Nap1l1, Pla2g12a,
Rdx, Aqp7, RT1-CE5, Myadm, Anxa1, Gstt3, Sord, Tmem184c, Krt79, ZFP750, Plpp1, Mak16, Vps36, Cenpv, Ncdn, Rgs3, Immp2l, Galk1, Zfp317, Tmem43, Atg101, Gsta3, Ramp2, Mcam, Fam3c,
Rmdn2, Foxh1, Sptan1, Dennd2d, Sil1, Dpt, P2ry14, Ptn, Tap1, Slc25a23, Calcrl, Rcn2, Anp32a, Loxl2, Nhej1, Mreg, Pld3, Dhrs3, Pltp, LOC102547700, Ostm1, Stau2, Slc66a3, Slc31a1, Dars2,
Meis2, Lat, Sec11a, Cacna1f, Acss2, Wwox, Fndc4, Tmlhe, Cct8, Ppif, Sgcb, Blnk, Lrrc8d, Pla1a, Fars2, Adhfe1, Kctd10, Dpys, Wfdc21, Tnfrsf11b, Stat5b, Cdkn1c, St3gal2, Crb3, Hsd17b2,
Heph, Htra1, Clpb, Fam117b, Col12a1, Cttn, Msn, Adgra3, Ccar1, Ahcyl2, Resp18, Fermt3, Tyro3, Acacb, Echdc2, Cdca3, Ablim1, Kank1, Psmg4, Igfbp5, Usp43, Slc46a1, Thnsl1, Pde2a, Sema6d,
Card19, Procr, Borcs8, Bloc1s2, Elk3, Hsd11b2, Pole, Lamp2, Chek1, Dhcr7, Dctn1, Pitpna, Ugt2b7, Trak2, Ppic, Fzd4, Papss1, Grk5, Slc30a10, TMEM170, Colec12, Tax1bp1, Gipc2, Icoslg, Itgb1,
RPS3A1, Mup4l1, Casp3, Epb41l5, Ezr, Aebp2, Gpr146, Grina, Il6st, Slc60a2a, Ccnb2, Abcg5, Mcm7, Gpld1, Cyp2f4, Me3, Emp1, Spsb4, Map2k6, Mterf2, Cxcl12, Ddias, Gbe1, Gcnt3, Ifi44,
Pf4, Esrrg, Macf1, Mgst3, Vegfd, Slc23a2, Syngr1, Tmem150a, Usp2, Epb41l2, Bex3, Mavs, Camsap1, Hexb, Icam1, Btg3, C11h3orf70, Cyp1a1, Rpl23, Pdk4, Zfp688, Jun, Tfcp2, Psmg3, Ubr3,
Pdlim7, Rbms1, Capn5, Atf3, Rbck1, Cxhxorf38, Siral2, Nipal2, Crym, Ccl9, Lcmt1, Irf9, Arhgap1, Zfp467, Nadk2, Appl2, H2AW, Tubgcp2, Gdf15, Emcn, Tmem33, Pcsk6, Adam6, Sdc2, Lmo2,
Raph1, Zfp90, Rxrg, Tusc3, Cd68, FAM149B, Uggt1, Irs3, Cox7a2l, Arl6ip1, Golt1b, Sowahc, Kiaa0040, Cab39, Ldlr, Steap3, Cdc25b, Fads1, Pex11a, Tgfbi, Traf3, Dspp, Hspa14, Gimap4, Smtn,
Pdp2, Ptgfrn, Aadat, Ankrd46, Nup62, Eif3m, Pdk1, Id4, Ywhah, Tagln, Atrn, Tubb6, Sdc1, Arl15, Akr1c1, Tsc22d1, Prodh1, Dus1l, Ramp1, Shmt2, Ufl1, Ces1d, Stat3, Ccl5, Tmem184b,
LOC102553465, Wnk1, Ankrd37, Ddx1, Lrrfip1, Mvp, Zmiz2, Ggt1, Mafk, Cks2, Stk4, Mab21l3, Lhfpl1, Eif2ak3, Dio1, Fen1, Dapk1, Glrx3, Col1a2, Cabp1, Dab1, Ccn3, Col6a2, Slc3a2, Arhgef7,
Perp, Hps3, Cygb, Pkia, Snx4, C5h1orf210, Cyp1b1, Cebpz, Usf1, Bcl2l11, Eeig2, Prkaa1, Adrb2, Fam43a, Plpp2, Serpina7, Noct, Prkar1a, Pias3, Mcl1, Cpz, Pmepa1, Tnfrsf9, Sri, Paqr9,
Acsl1, Slc19a2, Bdh2, Fyn, Sh3bgrl3, Tspan7, Lypd8l1, Alg13, Galnt11, Tex2, Gls2, Irf2bpl, Trpm4, Rnf141, Tnfrsf21, Fads2, Scoc, Sar1a, Anxa3, Cyp4f17, Gphn, Igsf5, Slc20a1, Mindy3, Pip4p2,
Ptprs, Rps5, Kifc2, Stk24, Cd5l, Fdxr, Jpt1, Tent5a, Pnn, IGHM, Apoc2, Apln, Nostrin, Shtn1, Fasn, Gys1, Glyctk, Pdia4, Glipr1, Vdac2, Ptms, Tceal9, Susd3, Otulinl, Rrm1,
Ddit4, Scly, Tiparp, Baiap2l1, Plbd1, Arhgap24, Inpp1, Hes6, Axl, Ets2, Ttpal, Kmo, Iws1, Zfp697, Tomt, RT1-S3, Bicd2, Gtf3a, Pdgfra, Myl12b, Lrp5, Grn, Naa60, Rab40b, Irx1,
Srxn1, Ptrh1, Fxyd5, Atp5if1, Ano7, MCHM2, Lyve1, Mrpl33, Surf4, Thoc5, Fam89a, Sik1, Cln5, GM20498, LOC102548586, Lrrc28, Lrig1, Rhpn2, Rps8, Tcf19, Clock, Slc11a2, Ehd4, Zwint, Lpar1,
Top2a, Mocs1, Zfp36l2, Laptm5, Fbxl17l1, Gadd45b, Wipi1, Trhde, Tirap, Egln1, Ccn2, Sorbs1, Nudt5, Il4r, Rnh1, Abca8, Gucd1, Ifngr1, Wdtc1, Arhgef28, Cyp4f1, Meis1, Pold4, Phlda3, Cdt1,
Rpl34, Pink1, Cant1, Tk1, Neu2, Nox4, Igtp, Gfm1, Fcgr2b, Lmna, Pdcl3, Btbd10, Uba5, Cyp7a1, Prune2, Sfxn5, Pon1, Igfbp1, Tyw1, Bmf, Atxn7l3b, Ephb6, RT1-CE16, Hopx, Rhoc,
Mgarp, Rpa3, Hyal3, Card10, Adgrg6, Cdk14, Rb1cc1, Cyp26a1, Akr1c8, Nhlrc3, Vamp7, Rassf10, Ivd, Cggbp1, Agtr1a, Zfp612, Stard5, Myh10, Spc24, Cryab, Slc2a5, Atp2c1, Agxt, Oaf, Macrod2,
Dpp7, Rbm47, Calu, Spin2b, Tnpo1, Gstm3, Adm, Dele1, Fahd2a, Ppan, Aldh2, Cstb, ZMIZ1OS1, RGD1559600, Agmat, Hmgcs2, Nme1, Wls, Sfrp1, Psmc1, Spon2, Slc17a2, Gnai3, Ttc7a, Col4a2,
Ca5a, Rab31, Pak1ip1, Kdr, Ccnyl1, Nnt, Hebp1, Tmt1b, Extl1, Rbbp8, Acat2, Cpq, Lamb1, Got1, Aadac, Trafd1, Nkg7, C1h6orf120, Jam3, Lypla1, Col4a1, Tlr8, Wdr11, Stk17b, Mdfic,
Pex19, Sepsecs, Dyrk2, Cgref1, Ethe1, Emp3, Cct7, Vmp1, Cxcl9, Fdps, Tmem14a, Tor1aip2, Fkbp11, LOC102549726, Chd1l, Ets1, Coq10a, Usp1, Bckdk, Pcmtd1, Gss, Ptgr1, Nip7, Cenpm, Cd44,
Tsc22d2, Vars2, Lcp1, Lgals1, Prkaca, Wdr45b, Nr4a1, Atp13a5, Micall2, Plekha6, Itga6, Pygb, Arhgap42, Isoc1, Abcd1, Olr59, Shcbp1, Abhd2, Creg1, Inpp4a, Cd99, Tmbim7, Cfap20, Ddhd1, Bbc3,
Pea15, Ticam1, Slc25a24, Gstp1, Anxa2, Paip2b, Ripk3, Fcer1g, Mfge8, Anxa5, Eif3k, Cipc, Vldlr, Ctps1, Mmp12, Tmod1, Pank1, Tcf7l2, Foxn3, Tpbg, Pfn1, C8h15orf61, Adh7, Lurap1l, Gnptab,
Slc22a23, Usp15, Gtf2f1, Csrp1, Plpp3, Hyou1, Slc13a4, Glyatl2, Fundc1, Sos2, Nucleolin, Rbm26, Timm17a, Rgs5, Clpx, Osbpl11, Tead1, Hfe, Snap25, Klhl24, Plxnb1, Dkk3, Chm, Hnrnpa2b1, Papss2,
Vps37a, Pcgf5, Kynu, Tns3, Hmox1, Magee1, Lyst, Cbx1, LOC102554026, Dpysl2, S100a10, Pdgfc, Kif22, Aimp2, Dram1, Ca14, St3gal6, Hsf2, Hdac2, Pald1, Pradc1, Slco3a1, Dnajc22, Cinp, Niban2,
Tpm4, C1qc, RPL31-PS25, Sult1e1, Ajuba, Pth1r, Ddx5, Cyfip2, Sorbs3, Scrib, Cd300a, Nrbp2, Fbxl4, Napsa, Tmem132a, Fam220a, Ccl24, Evi2a, Trim24, Rcbtb2, TRIM34B, Por, Adgrv1, Vezf1, Cystm1,
Itgal, Nolc1, Cers2, LOC102555644, Mrpl46, Rasgrp3, Clcn3, Rfc4, Wdr43, Gtse1, Dock7, H19, Mybl2, Srsf1, Sfrp4, Zfp395, Pafah1b3, Cdh13, Mgmt, Cpe, Ptpn21, Gask1b, Svip, Bok, Mettl23,
Cr1l, Pnkd, Sirt3, Chka, Ywhab, Hjv, Dusp10, Pex13, Serpinb9, Slc25a51l1, Xpo7, Lbhd2, Cdc50b, Npdc1, Tnrc6b, Rnf39, Pter, Tmem79, Gsn, Aspdh, Sdr42e1, Selenow, Gch1, Cyb5r3, Rps6ka3,
MUP8, Ggct, Nudt21, Dctpp1, Map3k20, Rab4a, Fabp2, Rnase1l2, Nat8f4, Rpl19, Cdk1, Miox, Lbp, Ehhadh, Clec4a1, Serpinb1a, Agmo, Rtn4, Tmem120a, Notch2, B4galt5, Kat2b, Enpp2, Upb1, GM14207, Cdc42se1,
Eif1a, Ftsj3, Ptpn2, Lig4, Pex5, Enpp1, Prmt2ip, Gzma, Egln3, Timp1, Mkrn1, Pdxkl1, Mapk9, Xk, Slc25a48, Slc25a25, Rbm38, Lyz2, Gjd3, Ptpdc1, Abcg8, Strn, Lipc, Ikbkb, Rerg,
Gusb, Antxr2, Hdhd3, Col13a1, Pmvk, Mgp, Adam8, Rph3al, Mab21l2, Hsp90b1, Arpc3, Slc7a1, Aldoa, Cd164, Dtx4, Tp53inp2, Gulo, C1h19orf12, Rpl23a, Snx10, Pla2g15, C2cd2, Ptprb, Cidea, Ptprf,
Arrb2, Smim22, Zdhhc2, Gas6, RNASET2A, Srrm2, Nsd3, Inmt, Gldc, Ptprd, Adtrp, Chchd6, Apmap, Kifc1, Tapbp, B4galt1, Atp6v1a, TCPM1, Rpl12, Hsd17b10, RPS4L, Exph5, C18h18orf32, Slc39a4, Bcas3,
Trim14, Rem2, Snrpf, Spink1, Fgfr2, Aspg, Hprt1, Paox, Rabggtb, Cavin2, Vim, Sack1h, Bola2, Ddr1, Pabpc1l2a, Ctla2a, Hip1, Afg1l, Cxcr4, Cxcl16, Asl, Atp6v0a1, Serpina3l, Tec, Rpa2,
Hibadh, Cd63, Slc25a21, Slfn5, Nusap1, Col5a2, Maf1, Igfals, Apon, Csnk2a2, Zwilch, Ehd3, Slc39a11, Hnrnpa3, Klhl7, Khk, Tmem185b, Rnd1, Nptn, Ppard, Xrn1, Alox15, Apoa2, Rida, Sc5d,
N4bp2, Cct2, Krt18, Zfp367, Ddit3, Trim36, Creb3, Scd, Sparc, Thyn1, G6pc2, Cxxc1, Znrf2, Abi3bp, Gnai2, Sema6a, Dcn, Pde4dip, Ppp1r2, Asah1, Aard, Alox5ap, Ifi27l2a, Ier3, Slc1a2,
Use1, Syde1, Cisd2, Rgs4, Ch25h, Tmem106b, Lrp3, LOC501038, Sfpq, Ppdpf, Phldb2, Fam76a, Fcgr1a, Scfd2, Rarres1, Unc93b1, Chsy1, DSG1A, Ltbp1, Adgrl4, Nt5e, Gnb1, Pvr, Echdc1, Slc26a8,
Topbp1, Ier2, Rassf6, Cyp26b1, Dph3, Mid1ip1, Dmgdh, Magi3, Depdc7, Elovl6, Nfib, Gpt2, Pitpnm1, Igfbp7, Tpi1, Zfp568, Mnat1, Btg2, Mnd1, Ncaph, Chaf1a, S100a11, Zfp266, Foxa1, Sox17,
Myl12a, Tubb2a, Vstm4, Eogt, Nr5a2, Ago2, Trim5, Sema3c, Slc41a2, Bdh1, Tmbim6, Ddx39a, Hbb-b1, Adi1, Vamp4, Metrnl, Mpeg1, Glyat, LOC100913005, Apod, Ctnna1, Insig2, Rab32, S100a6, Slc26a1,
Plcb1, Acy3, Smc4, Hykk, Afmid, Nudt12, Trappc9, Apol7a, Mecr, Sugct, Timp2, Tnrc18, Myo1f, Hltf, Mdm2, Lgals3bp, Smlr1, Zkscan1, Awat1, P2ry10b, Bcam, Fam216a, Msantd4, Akr1c3l1, Greb1l,
Ncapd2, Lyl1, Ufm1, St8sia3, Slc39a6, Il1r1, LOC102554727, Plaat3, Il2rg, Itga8, Il2rb, Gatm, Klf11, Nrep, Orm1, Rab13, Boc, Fgl2, Casp12, Aprt, Hamp, Gpc3, Cops7a, Glcci1, Hacl1,
Cox16, Ptafr, Ppp2ca, Nat8, Irak3, Otub2, Mthfr, Fat1, Esr1, Masp2, Adam15, Decr1, Abhd14a, Fpgs, Hsd17b12, Mrps18b, Zfp770, Abat, Apba3, Slc29a1, Adgrf5, Gpx3, Nfe2l2, Selenon, Phkb,
Loxl1, Tcp11l2, Ctsk, Dynlt3, Ppp2r2d, Jchain, Stom, S1pr1, Palm2akap2, Wwc3, Isg20, Bst2, Aasdhppt, Cadm1, Susd2, Wsb1, Ackr4, Pfdn4, Pdzd11, Sult1c2a, Junb, Acsf2, Hectd1, Dusp1, IFI211,
Cstf3, Esm1, Gcdh, Pdgfrb, LOC102556004, Slc39a8, Adgrg2, Sox18, Ywhaq-ps1, Clic4, Aspm, Ptk7, Plod2, Cst3, Ubl3, Slc2a1, B3galnt1, Ebna1bp2, Fzd1, Ttc38, Myo7b, Impdh2, Comtd1, Zdhhc23, Sec63,
Mybl1, Slc25a13, Letm1, LOC100912041, Nutf2, Bsg, Tnk2, Atxn7, Folr2, Cdkn2c, Cyb5b, Serpina6, Crnkl1, Rgs10, Rragc, Afm, Csf1, Ugcg, Ero1a, Pbk, Pofut2, Cltc, Eif3g, Ppp2cb, Eif6,
Gstp3, Lig3, Psmd13, Irs2, Gstm7, Dao, Aoc1, P4ha1, Pbx3, Slc13a2, Guk1, Abtb3, Ccl26, Efna5, Lzts1, Prc1, Gipc1, Ppia, Acadm, Ptgis, Vipr1, Kng2, Nipsnap1, Elf1, Cenpk, Ak6,
LOC102548267, Trib3, Amdhd2, Mgll, Rtp4, Mpzl2, Scn1b, Gucy1a1, Tnip2, Rbfa, Serpinh1, Flrt2, Cyp3a9, Pfkl, Nt5dc1, Pygl, Mcee, Anxa4, Corin, Tsr1, Vps37b, Senp7, Asns, Slc35b1, Ttpa,
Trim26, Ndrg2, Inhba, Cdyl2, Specc1, App, Selenom, Cyp4b1, Pno1, Adamts7, GM13377, Son, Lgals9, Nos3, KIS2, LOC102546572, Uroc1, Acot9, Ppp1r9b, Chpf, Dipk2a, Bnip3, Islr, Rsad2, Sema4g,
Hspa1a, Gucy2c, Eps8l2, Bcl2l1, Sumf2, Nme3, Prxl2a, Slc44a4, Cyp4a8, Atp1b1, Mmp23, Sdsl, Gprc5c, Mcm3, SCPRO2, Ahnak, Nxpe2, Pdgfa, Uhrf1, Skap2, Sowahb, Carhsp1, Unc5b, Stat6, Epha3,
Kitlg, Mims1, Dst, Ube2e3, Mtmr7, Ctss, Cnpl, Abcc5, Crebzf, Ednrb, Slc6a8, Prodh2, Acot12, Nt5c3b, Bag3, Cish, Ephx1, Mmp24, Actg1, Olr1, Tom1l2, Nr1d2, Fkbp1a, Il1rap, PRSS43,
Fkbp4, Pfkfb3, Tpm2, Arhgap18, Mmaa, Dusp19, Zfp219, Itm2c, Fnip1, Plce1, F2r, Ccng1, Arhgdia, Tmem163, Atf5, Qsox1, Tgif1, Tspan8, Cyp20a1, Atp8b1, Map1lc3a, Slc66a2, Abcc8, Tyrobp, Acbd6,
Atp6v1d, LOC100911946, Cmss1, P2rx7, Zmat3, Cebpd, Mims2, Slc35a1, Med15, Sult1b1, Prmt7, Lama5, Elovl5, Chdh, Mpdz, Meox2, Macrod1, Lgalsl, Fosl2, Nrarp, Tmem140, Angptl6, Ppp1r12a, L3hypdh, Adamtsl4,
Hspb8, Cxcl1, Il10rb, Manea, Rras, Psd3, Ncald, Lgals2, Tbl1xr1, Cars2, Amn1, Arl11, Cyp2u1, Inhbe, Sucla2, Bnip3l, Cenpw, Cgn, Cdca5l1, Atl3, Snrpe, Abcc6, Pet100, Cdkn1a, Nmt1,
F5, Ptpro, Vkorc1, Serpina4, Coro1a, Slco2b1, Bkgd, Csf1r, Golt1a, Psma1, Sptbn1, Cmtm7, Micu3, Cd163, Ccno, Inhbc, Mmp14, Ca1, Synpo, Dap, Hyi, Wnt4, Fcna, C10h17orf58, Praf2,
Lancl1, Vps41, Rps16, Fbxo8, Prmt2, Bgn, Anapc2, Rpl18a, Tmem106a, Cavin3, LOC100909491, LOC100912449, Setd4, C1qa, Coq10b, Ankrd44, Stab2, Slc22a30, Mtfr1, Gpnmb, Cd53, BCL2A1A, Pcna, Fads3, Slc16a1,
Mxra8, Phlda2, Adra1b, Akr1b15, Plxnd1, Cyp4f5, Crip1, Adipor2, Ccl7, Ier5l, Ptk2b, Slc35a3, Ncoa4, Pclaf, Rbl1, Tnfaip3, Ca3, LOC102550606, Fahd1, Robo2, Ipo11, Vwf, Filip1l, Higd1a, Flvcr2,
F11r, Ccdc80, Celf5, Plekhh1, Ak1, Crip2, Fech, Smarca4, Dglucy, Fabp12, Ttc36, Nr1d1, Smco4, Orc5, Snx18, Kif20b, Mterf3, Pak2, Capg, Fnta, Npas2, Myo5b, Rbbp8nl, Brix1, Cemip,
Pdia5, Ifi30, Bbox1, Paqr7, Etnk1, Samd4b, Plin2, Dync1h1, Mrc1, Cndp1, Sf3a1, Gata4, Paqr8, Polg, Twf1, Rufy3, Aurka, Shpk, Pamr1, Tm4sf4, Zbtb42, Chac2, Myo1c, Ube3a, Pcdh17,
Them7, Cyp2d3, C8g, Zng1a, LOC102557498, Bbs9, Plaur, Sez6, Bmp4, Jcad, Cd14, Jund, Alad, Dcxr, Slc25a4, Dhrs4, Rdh10, Pop7, Ltbp4, Nrg1, Arhgap9, Krt19, Crybg2, Dusp5, Abhd1,
Ackr5, Serpina3c, Atosa, Retreg1, Eppk1, Gmnn, Il17ra, Col1a1, Pdcd4, Ablim3, G0s2, Ecscr, Ndrg1, Tyms, Rangap1, Gucy1b2, Il11ra1, Ctr9, Twnk, Lpl, Bmp2k, Vps45, Ctdspl2, Dtl, Eva1a,
Cd46, Mbd2, Alcam, Adamts1, Cdip1, Otud1, Id1, Bpgm, Cfd, Gnpda1, Vti1a, Slco1a4, Slc17a1, Plxna1, Eif4ebp3, Svop, INF2Q, Foxa2, Sult2a6, Iyd, Cptp, Elapor1, Pkp2, Rpl11, Smarcd3,
Cela1, Nup205, Clic1, Hnrnpa1, Rpe, Appl1, Nop53, Pmm1, Lamc1, Chmp1b, Myof, Hmgcr, Qdpr, Bud23, Col3a1, Enc1, Fbxo9, H6pd, Pgap1, Tspan33, Tsx, Adamtsl2, Slco1a1, Arhgap11a, Itgb2,
Pik3c3, Mx1, Tbc1d2, Csad, Slc9a6, Mospd2, Hdgfl3, Inhbb, Msln, E2f1, Stac3, Bmal1, Usp38, Prtg, Atp6v1c1, Zpr1, Pctp, Nsdhl, Aldh1l2, Sh3glb1, Zfp958l1, Tmpo, Synj2, Fkbp5, Sirpa,
Cpne2, Gnl3, Pawr, Rb1, Trip6, Tnfrsf12a, Gatb, Mro, Tpm3, Tomm20, Mlec, Lrat, Sdcbp, Thrb, Thrsp, Efemp2, Ikbip, Dcaf11, Rbpms, Obp3, LILRB4A, Bdp1, Lpin2, Dnase1l3, Synpo2,
Sectm1b, Basp1, Gabarapl1, Dab2ip, Cttnbp2nl, Coa3, Mtrf1l, Spsb1, Hgd, Bhlhe41, Clu, Fhl2, Ccr1, Psma6, Mgam, Limk2, Psme4, Slc22a17, Scara5, Pbx1, Ube2h, Gstt1, Flna, Flot2, Slc22a8,
Hsd17b11, Nubpl, Rnf169, Dab2, P2ry1, Xtbd1, Slc22a25, Nectin3, Dgkd, Birc2, Abhd4, Tubb5, Smap1, Kras, Rhob, Pklr, Plau, Iqgap1, Ttc39b, Tbc1d1, Hpgds, Agpat3, Lysmd4, Gpx2, Tlcd4,
Cert1, Slc16a10, Mmut, Igll2, Fstl3, Mcm6, Mkks, Slc4a4, Pabpc4, Pou6f1, Klf6, Psma7, Ptprc, Nagk, Alpl, Cry1, Rasgef1b, Nab2, Ccdc120, Lgmn, Cox17, Lrtm2, Sod3, Dut, Ctsl,
Chic1, Faap20, Kif11, Ppfibp2, Map4k4, Smarca2, Mest, Odc1, Rrbp1, Nck2, Tspo, Ext1, Racgap1, Bcl10, Cenpq, Ehbp1, Clec4a2, Nrn1, Ftcd, Slc6a13, Defb1, Ccnd1, Sestd1, Mrps14, Ipo5,
Stap2, LOC100912602, Got2, Ceacam1, Itgav, Lima1, Gfus, Zfand2a, Fgl1, Smim3, Hhex, Fn3k, Phf19, Gart, Ybx3, Lpcat3, Cthrc1, Nqo1, Arfip1, Sult1c3, Fabp4, Tagln2, Dcakd, Pals2, Cetn2,
Hck, Cyp2a2, Serpine2, Asf1b, Rnf125, Rell1, Tfam, Rap1b, Slc22a7, Minpp1, Ppox, Akr1d1, Fkbp10, Efna1, Slc41a3, Tmem98, Ubash3a, Nuf2, Fcnb, Degs1, Ucp2, Ptger3, Sub1, Cyba, Slc3a1,
Smoc1, Aldh3b1, Ghrl, Impact, R3hdm2, Ms4a6a, Snrpa, Mmd2, Akr1c3, Ccdc68, Clec10a, Dbp, Clec4f, Prdx4, Gdf11, Serpine1, Diaph3, Gaa, Me1, Cenatac, Gid4, Acat1, Sigirr, Dcph1, Nfkb2,
Knstrn, Ltc4s, St3gal5, Olfml3, Fdft1, Cyp2j3, Nedd9, C8h11orf65, Agfg1, Eif4e3, Bet1l, Slc48a1, Cyp4v3, Lactb2, Anxa7, Gadd45g, Ulk2, Arb2a, Rfc3, Sigmar1, Frmd8, Atad2, Nab1, Blcap, Ccdc77,
Slc1a4, Rdh11, Gjb1, Frmd6, Fabp1, Llgl2, Naca, Cd276, Aldh1a3, Polr1d, Gpx8, Nol3, Ctnnal1, Itpk1, Map3k9, Fstl1, Sulf2, Tmed3, Kdelr3, Arhgap21, Wfdc1, Ifngr2, Adgrl1, Hes1, Selenop,
Crim1, Hspb1, Dnajb4, Ube2o, Lclat1, Ces1e, Gstz1, Mdh1, Smc2, Ppp1r3b, Bace1, Apbb1ip, Tpd52, Dsg2, Immp1l, Col18a1, Zfp703, Mmgt1, PGAME1, Ak2, Pex5l, Enpp4, Lonp2, Spg7, Cybb,
Sertad1, Clec14a, Cyp1a2, Per1, Cyp39a1, Gamt, Frzb, Rabep1, Slamf9, Kyat3, Rab11a, Igsf6, Pgrmc2, Large1, Jam2, Unc5cl, Akr1b7, S100a13, Ca2, Irf6, Col4a5, Vdac3, Fxyd6, Ninj1, Maged2,
Sik2, Slc8a1, Dbi, Reln, Lrg1, Stard4, Aldh7a1, Ube2g2, Camsap2, Vxn, Abcc3, Egr1, Tdh, Rcn1, Crem, Cyb561, Lgals3, Aldh1a1, Angptl4, Tek, Abca1, Selenos, Ednra, Cyria, Prss32,
Ppl, Il13ra2, Nr2f2, Slc9a9, Rig1, Rin2, Ppa2, Slc38a3, Acadsb, Col6a1, Capn2, C5ar1, Fsd1l, Nras, S1pr2, Mt2, Cirbp, Akr1e2, Tubb4b, Jak3, Ssx2ip, Ppil3, Cd83, Lysmd2, Gins4,
Ifitm3, Nxt1, Prnp, LOC134484068, Alas2, Tp53inp1, Nxn, Mcm5, Arpc1b, Nrcam, Tacc3, Clec7a, Rnf168
